FLI1 KD HUMAN GSE27524 CREEDSID GENE 1604 DOWN
Homo sapiens, ChEA3 benchmark signatures

Content: genes that go down after a single transcription factor is knocked out, knocked down or overexpressed (GEO study)

Genes (251):
ABHD3, ABHD6, ADAMTS1, ADGRG2, ADRA1D, ADRB3, AEN, ALPL, ARC, ARHGAP11A, ARHGAP19, ASF1B, ATAD2, ATP1A1, AUNIP, BCL11B, BCL7A, BID, BLM, BRIP1, BRIX1, BYSL, C7, CACNB2, CADPS2,
CALCB, CAMTA1, CCDC86, CCND1, CCNE2, CDC25A, CDC45, CDC6, CDCA4, CDCA8, CDH8, CDT1, CENPN, CER1, CES1, CHN2, CHRNA5, CITED2, CLDN1, CLN6, CLSTN2, CLUL1, CNTNAP2, CPB2, CSPG5,
CTPS1, CXADR, CXCR4, CYRIA, DAB1, DAPK1, DAPK2, DCLRE1A, DCLRE1B, DCTPP1, DDX21, DGKG, DKC1, DKK2, DLG2, DLX5, DNAJC12, DTL, DUSP26, E2F1, E2F5, E2F8, EEF1E1, EFNB1, EPB41,
ETS2, EXO1, EXOC6B, EXOSC9, FAS, FCHSD2, FDX1, FEV, FGF13, FLI1, FOSL1, FZD1, GCH1, GEMIN4, GFRA2, GINS3, GNA14, GRPEL1, GRWD1, GYG2, HHEX, HK2, HOOK1, HOXD13, HSPA4L,
HTR1F, ID2, ID2B, IFRD2, IGF1, IL1RAP, JCAD, KALRN, KBTBD11, KCNN1, KDM7A, KDSR, KHK, KIT, KMO, LBH, LYRM1, MAK16, MARCHF1, MCM10, MCM4, MCMBP, MGAT4C, MRS2, MRTO4,
MSC, MYB, MYBBP1A, MYC, MYO10, MYOM2, NDC1, NDUFAF4, NIP7, NKX2-2, NOL6, NOLC1, NOP2, NPY, NPY1R, NPY5R, NR0B1, NT5DC3, NUDT11, NUDT15, ORC1, OSBPL3, OSTM1, PADI2, PALS1,
PAPPA, PARM1, PAX9, PCDH8, PCSK2, PDSS1, PEG3, PENK, PKMYT1, PKP1, PLAGL2, PLS1, PNO1, PNP, POLA1, POLE2, POLQ, POLR1G, POLR3K, POP1, POU1F1, POU4F1, PPAN, PPIF, PPP1R1A,
PPP4R3B, PPRC1, PRKCB, PRR5L, PTGER3, PUS1, RAB11FIP1, RAP1GAP, RCC1, RCL1, RCOR1, RFC3, RFWD3, RHOH, RIBC2, RIPK4, RPP25, RRM2, RRP9, RRS1, RUBCNL, SH3PXD2A, SHISAL1, SIK1, SKP2,
SLC24A3, SLC26A2, SLC29A1, SLC5A6, SLC68A1, SLC7A5, SLCO5A1, SMAGP, SMARCC1, SNHG17, SNHG3, SNORA21, SORD, SSX2B, STEAP1, STEAP3, SUV39H1, SUV39H2, SYNC, TBC1D5, TEAD4, TFEC, THEM6, TIMM50, TIPIN,
TNFRSF12A, TNFRSF21, TPSAB1, TPSB2, TRIB1, TRPM4, TTC13, TTLL12, TXLNG, UBE2G2, UNG, URB2, USB1, UTP20, UTS2, WDR76, WT1, WWC1, XAGE1B, XPO4, XRCC3, YPEL5, YRDC, ZBTB16, ZDHHC3,
ZNF239
